glafenine
Homo sapiens, DSigDB

Evidence: expression signature from Connectivity Map microarrays

Down in HL60 cells (1):
PLCB4

Up in HL60 cells (6):
- ABCA1 (ATP binding cassette subfamily A member 1)
- CD38 (CD38 molecule)
- FTH1 (ferritin heavy chain 1)
- PLSCR1 (phospholipid scramblase 1)
- SDC2 (syndecan 2)
- TNFAIP6 (TNF alpha induced protein 6)

Down in MCF7 cells (1):
- ID1 (inhibitor of DNA binding 1)

Up in MCF7 cells (1):
- GDF15 (growth differentiation factor 15)

Down in PC3 cells (1):
- ID3 (inhibitor of DNA binding 3)
